CPC006 RKO 6H-arg-csc-91-10.0
Homo sapiens, Enrichr library LINCS L1000 Chem Pert

Set type: genes differentially expressed after treatment with a drug or compound
Resource: https://clue.io/

Up-regulated or higher (120):
ABCC5, ADK, AICDA, AKAP13, AOX1, ARHGAP12, ASAP2, ATP2B1, ATP5PF, ATP6V0E1, BAD, BET1, BIN1, BLTP2, C5, CCNC, CEP72, CHML, CHRNA4, CLCNKB, CPD, CPOX, CTSL, CTTN, CXCR4,
CYP2R1, DBI, DPF2, DTNA, DTX2, EDEM1, FASTKD5, FBXO9, FBXW10B, FKBP14, GFUS, H2BC8, HAVCR1, HDC, HDGFL3, HNRNPA3, HUNK, HUS1, ICAM2, IDH2, IFNA14, IFNW1, IGHMBP2, IL13RA1, INF2,
INPP5D, ITCH, ITGA2, ITGA2B, ITGA8, ITGBL1, JUN, KCNJ12, KDM3A, KIAA0509, KIR3DL1, KLHL26, KRT12, KRT31, LAPTM4A, LHCGR, LILRA5, LILRB3, LIMCH1, LMF2, LOC100508797, LOC145678, LPAL2, LY75, MAP3K7,
MAP7D1, MTMR1, NOX4, NPAS2, NPR2, NPY, NRXN2, OGFRL1, OTOF, PATJ, PLCE1, PLPBP, POU4F2, POU4F3, PPFIBP2, PPIA, PPIE, PPP1R7, PRNP, PRR14, PSMD10, PTMA, PYGL, RTN3, SEC23A,
SLC26A1, ST8SIA3, TANC2, TBC1D1, TBC1D31, TBX10, TCP10L3, TDRD3, TEF, TGM2, TJAP1, TM4SF1, TRAK2, UBR7, ULK2, WNT7A, WSB2, XPNPEP2, ZNF132, ZSCAN32

Down-regulated or lower (76):
HDLBP CDC45 CSNK1A1 PSMA7 CUL4B EPS8 PNLIPRP2 DNPH1 RARB WDR83OS DDX3X FKBP1A ZWILCH ESS2 DHRS2 DYRK1B PPIG ASGR2 HCG4 CFAP68 ARID3B NOP14-AS1 TBPL1 LINC00574 PTGDR2
VIPAS39 PVRIG CNNM1 GDI2 CHMP1B CEACAM5 DPY19L2P2 EIF4E2 CHEK1 ARHGAP15 DNAJC4 CORO1A APOC4 APOC1 CAPZB KNOP1 AHNAK NPBWR2 BCL2 CROCC ACTB HCG26 ADGRB3 ERBB3 CYBB
ESR1 PWP1 HSP90AA1 ZNF586 COL8A1 CRLF2 MAPKAPK5 PLXNA1 DDR2 DOT1L CIB2 CHRNG GOLGB1 BBX ATXN7L1 GYPA GOLPH3L BIN1 GATA3 MTHFD2 YME1L1 HSD17B12 RFX1 CCL5 PMP22
CLNS1A
